Organism: Homo sapiens
Source: KEA3, L1000FWD kinase drug targets library
Content: genes that change under drugs that target the kinase (L1000)

Genes (444):
AARS1, ACACA, ACLY, ACTA1, ACTA2, ACTC1, ACTN2, ADGRL1, AEBP1, AHI1, AKAP8, AKR1C1, AKR1C2, ALCAM, ALDOC, ALOX15B, ALOX5AP, AMIGO2, ANGPT1, ANK3, ANKRD10, ANXA3, AP2B1, APOB, APOD,
AQP3, ARHGEF2, ARMCX2, ASH2L, ASMTL, ASNS, ATF4, ATP2A2, ATP5MC2, ATP8A1, AXL, BASP1, BPIFA1, C4BPA, CA2, CADM1, CALM1, CALU, CAPG, CAPN6, CARS1, CAST, CBS, CCDC85B, CCDC92,
CCNI, CCPG1, CCT2, CD24, CD320, CD46, CD47, CDC25A, CDC7, CDK2AP1, CDKN1A, CEACAM6, CEACAM7, CEBPB, CEBPG, CFB, CHAC1, CHI3L1, CHMP4A, CHN2, CHRNA1, CHST15, CITED2, CKM, CKS2,
CLDN10, CLEC2B, CLIC4, CMAHP, COCH, COL11A1, COL13A1, COL2A1, COL9A3, COX7B, CPD, CPM, CPNE1, CREB3L2, CRLF1, CRYAB, CSRP3, CTBP2, CTSG, CXCL12, CYB5A, CYP1A1, CYP51A1, DBI, DDIT3,
DDIT4, DDX17, DDX39A, DDX3Y, DEGS1, DHCR24, DHCR7, DKK1, DLC1, DLGAP5, DLK1, DMD, DNAJA1, DNAJB1, DNAJB2, DNAJC12, DPP4, DRAM1, DSP, DTL, DTNA, DUSP1, DUSP2, DUSP5, EBP,
EDNRB, EFEMP1, EIF1AY, EIF2S2, EIF3L, EIF4A1, EIF4B, EIF4EBP1, ELF5, ELK3, ELOVL5, ELOVL6, EMP2, ENO3, ENOPH1, ENPP2, EPAS1, EPN2, EPRS1, ERCC1, ERGIC3, ERLIN2, F12, FADS1, FADS2,
FARP1, FASN, FASTKD5, FBN2, FBXO28, FDFT1, FDPS, FEN1, FERMT2, FEZ1, FGF13, FGFR1, FHL1, FILIP1L, FN1, FNTA, FOXD1, FZD5, GARS1, GATA3, GCH1, GEM, GFPT1, GINS1, GJA1,
GLRX, GMPR, GOLM1, GOT1, GRB10, GSN, GUSBP11, GYG1, H1-0, H1-2, H2AC6, H2AX, H2BC12, H2BC12L, H2BC5, H2BC6, H2BC7, H2BC8, H2BC9, HAX1, HERPUD1, HES1, HEXIM1, HEY1, HLA-B,
HMG20B, HMGCS1, HOMER1, HOMER3, HPGD, HPSE, HSP90AA1, HSPA1A, HSPA2, HSPH1, IARS1, ID1, ID3, IDI1, IER5, IFRD1, IGFBP3, IGFBP5, IGFBP7, IGHD, IGKC, IGKV1-5, IGLJ3, IGLV2-23, IL1R2,
IL7R, INHBE, INSIG1, ITM2A, ITPR2, JCHAIN, JUND, KCNG1, KDM5D, KIF20A, KLHL41, KRT14, KRT16, KRT17, KRT19, KRT6B, KRT7, LARP6, LDB3, LDLR, LGALS1, LMO4, LSS, MAGED2, MAP1B,
MAP2K5, MAP3K5, MAPT, MARS1, MB, ME1, MECOM, MELK, MGLL, MGP, MICA, MICALL1, MMP7, MPC2, MRPS35, MSMO1, MSX1, MT2A, MTHFD2, MTSS1, MYBPC1, MYCBP, MYH3, MYH8, MYL1,
MYL11, MYL2, MYL4, MYL6B, MYOT, MYOZ1, MYOZ2, NAT1, NBPF10, NCAM1, NCAPD3, NDC80, NEB, NEFH, NELL2, NET1, NFIB, NFIL3, NIBAN1, NIPBL, NNMT, NPAT, NR3C1, NSG1, NUPR1,
NVL, OLFML2A, PAPSS1, PBX1, PCK2, PCNA, PDE10A, PDE4DIP, PDLIM5, PDZK1IP1, PEG3, PFN2, PGGHG, PHGDH, PHLDA1, PHLDA2, PIR, PLPBP, PLPP3, PLVAP, PNMA1, PNP, PODXL, POLE2, POLR2I,
POPDC3, PPBP, PPP2R1B, PPP2R5E, PRDX2, PRKAR2B, PRR4, PRRC2C, PSAT1, PTGER4, PTGIS, PYROXD1, QKI, RAB20, RAP1GAP2, RBM25, RBP1, RCAN1, RDH11, RHOQ, RIPK2, RRM2, S100A1, S100A10, S100A8,
S100A9, SAV1, SCARB1, SCARB2, SCD, SDC2, SDC4, SEC31A, SEL1L3, SEPTIN9, SERPINA1, SERPINA3, SERTAD2, SH3BGR, SH3YL1, SHMT2, SLC12A2, SLC1A1, SLC1A4, SLC2A3, SLC3A2, SLC75A1, SLC7A1, SLC7A11, SLC7A5,
SLN, SMURF2, SNTB2, SOBP, SORBS2, SORL1, SOX9, SPARC, SPATS2L, SPON1, SQLE, SRGN, SRRM2, SST, ST7, STC2, STEAP1, STMN1, SUV39H1, SWAP70, SYBU, SYT1, TBC1D4, TBCB, TCEA1,
TESC, TF, TFF3, TFRC, TKTL1, TLE1, TMEM47, TMEM97, TNKS2, TNNC1, TNNC2, TNNI1, TNNI2, TOPORS, TOX, TP53, TPBG, TPM1, TPM2, TRIB2, TRIL, TSPAN7, TTN, TUBB2A, TUBB4B,
TWSG1, TXNDC9, UBAP2L, UBE2G1, UBE2S, UGDH, VEGFA, WARS1, WDR41, WT1, WWTR1, XBP1, XIST, XPOT, YARS1, ZBTB1, ZNF394, ZNF544, ZW10

Set: BRAF.DDR2.FGFR1.FLT1.FLT3.FLT4.KDR.KIT.PDGFRB.RAF1.RET CPC013 VCAP 24H:BRD-K49810818-001-01-0:10
